Organism: Homo sapiens
Source: Enrichr library RNAseq Automatic GEO Signatures Human
Set type: genes differentially expressed between conditions of a GEO RNA-seq study

Up-regulated or higher (250):
RHOF, ENO2, CRBN, PLAAT3, MACO1, MACF1, CHIC2, MEAK7, GAPDH, CD24, URGCP, TPM1, PPP2R2A, AIFM2, YWHAG, TJP1, ATF3, PIM1, SCHIP1, SAT1, DLG1, UBE2FP1, STC2, LDHA, RAET1E,
TFRC, CGN, CDYL, CA9, PEA15, ALPK2, UBALD2, WWC1, SERPINE1, RRAD, KCTD11, PRDM1, TAF7, SH2D4A, CAST, NBPF10, SLC44A3, ZNF217, ST6GALNAC5, NFATC2, YTHDC1, RIOK3, PTGES, TRIP10, CDA,
PPP4R1, CITED2, SNRPA1, KMT5B, PINK1, ANXA1, NOCT, IDI1, PFKP, MAEA, RBM12, IRF6, ATL3, PAFAH1B1, INSIG1, C1orf116, WDR48, GUSBP1, SCEL, SGMS2, TOB1, KRT80, P4HA1, DAPP1, AHNAK,
ROS1, TXNRD1, AGPAT4, RCOR1, FGFR1, CSRNP1, TYW5, JPT2, STX3, INF2, RND3, TTI1, SDC4, GPRC5A, HBP1, PTTG1IP, PLD5, FEM1C, RYBP, FAM47E-STBD1, NR1D1, SERINC1, R3HCC1L, OGA, TM4SF1,
KIAA0040, PDK1, RNF223, LYPD5, PLCB4, UPK1B, S100A10, WDR44, ZNF431, NIPAL4, BPGM, AMPD3, LAMB3, ODR4, MPRIP, RP11-1275J23.3, SERPINB1, CMIP, ADAMTS1, PSEN1, PORCN, DPYSL2, AP3M1, SEC14L1, PTPN1,
ABLIM3, RNF19A, S100A6, YWHAZ, FTH1P2, PVR, ANXA2, BRWD1, TUFT1, RALA, SEMA3B, ITPKC, NLRP1, WSB1, PPP1CB, FADS2, MAP3K9, B3GNT5, GCNA, MYD88, ANKRD13A, BFAR, EFNA1, TPST1, VDAC2,
HK2, NR1D2, GFOD1, BTBD9, TMBIM1, ASAP3, NUAK2, SLC39A14, SLC5A3, ELOVL4, KRT31, ARG2, AMOTL1, DENND3, LRRFIP2, NT5C2, PDZK1, CPEB2, RAB5A, FDFT1, GRAMD2B, BNIP3L, PPARD, NDRG1, EHBP1L1,
AVPI1, GADD45B, SOCS6, PPP1R15A, AMOTL2, LATS2, CD55, EFR3B, CFAP251, LRRFIP1, PGK1, CYLD, FTSJ1, BHLHE40, FUT3, OXSR1, CDKN2AIP, TXNIP, FOXQ1, EPHA2, PFKFB4, ERRFI1, GJB3, HIP1R, DUSP1,
AGAP1, UBE2H, SERPINB2, UBAP1, CCDC9B, TMEM40, DUSP10, ELL2, BRD2, HLA-A, HECTD1, UBC, ARRDC4, ITGA5, SLAMF9, TSC22D2, COL4A2, RHOBTB2, PIP4K2A, HIPK2, SLBP, EZR, RNF19B, DUSP14, GJA5,
TTC9, RASSF5, KLF10, DNAJB6, EMP1, PAX8, WNT9A, MYO5B, INTS6, PIP5K1A, TFAP2A, FADS3, CHML, MBOAT2, PNPLA8, NHS, BNIP3, NTN4, BUD31, ITGA6, FTH1, THBD, LIMCH1, ZMYM5, IRF2BP2

Down-regulated or lower (250):
NT5DC1, NPHP3, MMP24OS, HSPG2, IMPACT, EIF4EBP2, PNPLA4, PRKAR1B, HYLS1, FAM86C1P, BTBD2, ODF2, DOC2A, CCNB1, COPG2, ATP6V1E2, CIRBP, RNF135, HMBS, TIMELESS, TIGD5, TTC13, TBCD, RAD23A, TSPAN4,
H2AX, NAGLU, RPUSD3, EBAG9, THOC6, EEF1AKMT1, PSME3IP1, DCP1B, CHMP3, ZMYM3, LNP1, FBXW8, NUCKS1, SLC25A10, SUCLG2, GRAMD2A, UBE2C, RHBDD1, TTC8, R3HDM2, CEP250, CYB561A3, ALPK1, CCNB2, TMEM141,
IMPDH2, CHLSN, APEH, SLC38A10, NEK9, CPT2, GSTZ1, ITGB6, MYL12A, DHRS4, ECE2, ARHGEF39, ANKS6, HINT2, DZIP3, POLDIP2, CD86, PSKH1, CCDC14, XXYLT1, PBX2, RPLP0, C8orf82, JAG2, RCCD1,
CCDC25, YARS1, PKD2, ATRAID, SP110, PIGV, ELAC1, STAT6, UROS, NDUFS2, NEMP2, PCK2, TTYH3, RNF31, EXOC4, SLC2A4RG, COPS7A, SIGMAR1, PFKL, NIPSNAP2, CPNE1, ME2, PGLS, HYAL2, XPC,
TIMMDC1, PNPO, AGPAT1, H2AJ, GABPB2, BUB1, PTMS, RWDD2B, TRIM65, ABCC3, PRCP, CPS1, SLC30A9, ROBO1, CASP1, NCAPD2, PSAT1, ZNF18, MEGF8, RUSF1, SCMH1, RPL41, PLCH2, SERPINH1, HGSNAT,
H2BC9, METAP1D, UBE3B, KYAT3, AGRN, IL27RA, METTL8, B3GALT6, PLGRKT, ALDH16A1, POLH, TUBGCP5, EPHX2, RIN1, KPNA2, PLPP6, GALNT10, MMAB, LCMT2, ZNF658, SPDL1, CFAP68, SHMT2, FBF1, MCCC2,
GRK6, CDCA3, HPDL, IARS2, KAT14, ARFRP1, AAAS, RNF26, FBXW4, SUMF2, TRIM6, TMEM106B, TENM4, HOMEZ, L3HYPDH, PI4K2B, USP40, HMMR, S100A2, PTPRZ1, HADH, LMLN, RP11-111K18.1, CDC20, MLST8,
DEPDC1, RXYLT1, MGMT, FJX1, NUTM2A, FASTK, HACD4, MDH2, SEZ6L2, PLTP, POC1A, ECHDC3, TRIM66, ARHGEF9, C5, KRCC1, ERMAP, RPS6KA2, RABL6, OMA1, TMEM203, COQ2, B9D1, CST3, KLHL12,
DLGAP5, MTG1, TYSND1, TRIM5, ADCK1, DECR1, MRPL24, CCDC78, ATXN10, BTN3A2, CEP164, FAM86JP, RETSAT, TKFC, BCL2L13, TRIM69, NPC2, HPS4, EHHADH, RAB4B-EGLN2, DHTKD1, AURKA, ALDH1L2, TROAP, NSMCE1,
TTC12, SPAG17, UBTF, PLK1, PRMT6, LRP5, TP53, PLEKHG2, NUDT6, FST, NMNAT1, NT5C, ARL2, AC026271.5, ENOX2, HAUS4, PEX10, SECISBP2, PHF14, TBCK, TK2, ABHD14B, AMZ2, PSRC1, C22orf46P

Gene set: Virus-Like Sarcoma-Associated Lytic Triggering GSE91384 1
Study: GSE91384
